BD-94-KU93_1uM
Homo sapiens, Harmonizome dataset NIBR DRUG-seq U2OS MoA Box Gene Expression Profiles

Dose=1uM, Pulmonary surfactant;lysosomal exocytosis targeting GBA (Novartis)

Set type: drug perturbation
Association: gene-drug perturbation associations by differential expression of gene following drug perturbation
Measurement: gene expression by RNA-seq

Increased expression (13):
- SIVA1 (SIVA1 apoptosis inducing factor)
- LGALS3BP (galectin 3 binding protein)
- TMEM258 (transmembrane protein 258)
- DNAJA1 (DnaJ heat shock protein family (Hsp40) member A1)
- SLC27A5 (solute carrier family 27 member 5)
- IMPDH2 (inosine monophosphate dehydrogenase 2)
- PDXK (pyridoxal kinase)
- HSPB1 (heat shock protein family B (small) member 1)
- TRIM27 (tripartite motif containing 27)
- CMTM3 (CKLF like MARVEL transmembrane domain containing 3)
- COX8A (cytochrome c oxidase subunit 8A)
- UBA1 (ubiquitin like modifier activating enzyme 1)
- GMNN (geminin DNA replication inhibitor)

Decreased expression (10):
OIP5, C17orf58, NEU3, ARHGAP11A, RHOQ, ZCCHC17, KIAA0232, MRE11, NKX3-1, GNPAT
